# apramycin

Organism: Homo sapiens
Source: Harmonizome dataset LINCS L1000 CMAP Chemical Perturbation Consensus Signatures
Set type: small molecule perturbation
Association: gene-small molecule associations by differential expression of gene following small molecule perturbation
Measurement: gene expression by L1000 assay

Increased expression (5):
ABI3BP DFFA COQ8A RUBCNL COL15A1

Decreased expression (1):
CANT1
